# QS-11

Organism: Homo sapiens
Source: Enrichr library LINCS L1000 Chem Pert Consensus Sigs
Set type: genes differentially expressed after treatment with a drug or compound
Resource: https://maayanlab.cloud/sigcom-lincs/#/Download

Up-regulated or higher (247):
A2M ACP5 ACVR1 ADAM19 ADGRE5 ADORA2B ALCAM ALOX5AP AMIGO2 ANO1 AREG ARHGDIB ARL1 ARMCX2 ASPN ATP6V0B ATP9A BCL2A1 BCL3 BDNF BGN BMP2 BNIP3L BTG3 CAPG
CBFB CCL2 CCN2 CCND1 CD53 CD55 CD58 CD74 CD9 CDKN1A CEMIP CHPT1 CHSY1 COL10A1 COL6A1 COMP CORO1C CREM CSGALNACT1 CTSB CTSS CXADR CXCL1 CXCL6 CXCL8
DHRS7 DKK1 DLK1 DUOX2 DUSP4 DUSP5 DUSP6 DYNLT3 EFHD2 EGR2 EGR3 ENO2 EPHA2 ETV1 ETV4 ETV5 EVI2A F2RL1 FABP5 FAM162A FAM3C FAP FAR2 FCGR2A FEZ1
FOSL1 FSCN1 FZD7 G0S2 GALNT1 GALNT3 GALNT6 GAP43 GDF15 GLIPR1 GOLT1B GPRC5A GPX7 GREM1 GSTO1 HBEGF HEY1 HK2 HLA-B HMGA2 HPGD ICAM1 ICAM3 IER2 IER3
IFITM1 IL11 IL4R IL6 INAVA INHBA INPP1 ISG20 ITGA2 ITPRID2 JMJD6 JUNB KCNK1 KCNN4 KRT18 LAMB3 LAMC2 LAPTM5 LGALS3BP LIF LIMS1 LPAR1 LPAR6 LPXN LRRN3
LSP1 LXN LY96 LYZ MAB21L2 MAFF MANSC1 MAP4K4 MAPKAPK2 MARCKSL1 MCL1 MDK MET MFAP2 MICAL2 MMD MMP11 MMP12 MMP9 MUC5B NFIL3 NPAS2 NPTX1 NR4A1 NR4A2
NR4A3 NRN1 NT5E NTRK2 OLFM4 PDE4B PDGFA PDGFD PDLIM4 PFKP PHLDA1 PHLDA2 PIP PLAT PLAU PLAUR PLBD1 PLIN2 PLPP2 PNP POSTN PPIF PRDX2 PRRX1 PSD3
PTGS2 PTPRE PTX3 PWP1 QPCT R3HDM4 RAB31 RASA1 RCAN1 RELB RFTN1 RGS2 RGS4 RNASET2 RNF128 S100P SATB2 SDC2 SDC4 SERPINB9 SERPINI1 SFRP1 SFXN3 SH2B3 SLC12A2
SLC1A1 SLC20A1 SLC2A3 SLC35G2 SLC39A14 SMAD3 SMOX SMURF2 SMYD2 SOCS2 SOX4 SOX9 SPATA2L SPHK1 SPOCK1 SPRED2 SPRY1 SPRY2 SPRY4 SRGN ST3GAL5 STC1 STK17A STX1A SYNJ2
TCIM TCN1 TFF1 TFPI2 TICAM1 TM4SF1 TMEM158 TMEM165 TMEM243 TNFAIP6 TNFRSF10B TNFRSF12A TRAF4 TRIB2 TRIM2 UGT2B28 VEGFA VEGFC VGLL4 WIF1 WSB2 WWTR1

Down-regulated or lower (242):
ABLIM3, ACACA, ACO2, ACSL1, ACSL3, ADA, ADA2, ADH1B, ADIPOR2, AFF1, AHNAK, AKAP8L, AKR1B10, AKR1C1, AKR1C2, AKR1C3, ALDH3A1, ALDH4A1, ALDH8A1, ANXA9, ARFGAP2, ARID1A, ASNS, ATF7IP, ATP1B1,
BAMBI, BHMT2, BRD4, BRD8, BSCL2, C1QA, C3, C7, CBS, CCL19, CEBPD, CENPU, CFB, CFD, CHRDL1, CITED2, CKAP2, CLEC3B, CLU, CNOT4, CPM, CPSF1, CRABP2, CRYAB, CTH,
CXCL13, CYB5A, CYP1B1, CYP3A4, CYP51A1, DAAM2, DAPK1, DBI, DDR2, DEFB1, DEPP1, DHCR24, DHCR7, DMXL2, DNAJB1, DNAJB4, DPT, E2F8, EFEMP1, EIF1AY, ELANE, EMX2, EPHX1, EPHX2, ERG28,
ESPL1, EZH2, F8, FADS1, FADS2, FAM117A, FASN, FDFT1, FDPS, FGFR3, FGG, FKBP5, FOXO3, FTH1, FXYD2, G6PD, GADD45A, GADD45B, GALNT14, GAS6, GATM, GC, GLG1, GLUL, GNAL,
GREB1, GSE1, HMGB2, HMGB3, HMGCR, HMGCS1, HMGN5, HMMR, HMOX1, HNRNPA1, HSD17B7, HSP90AA1, HSPA1A, HSPA6, HSPB8, HUWE1, IDH2, IDI1, IFT122, IL18, INSIG1, INTS6, IRS2, ITM2A, JAK1,
KCTD12, KDM3B, KDM5D, KIF20A, KLK11, KLK5, KLK8, KRT13, KRT6A, LBP, LCN2, LEPR, LPIN1, LSS, MAFB, MAOA, MAOB, MBNL2, ME1, MEIS2, MFAP4, MN1, MSMO1, MTMR3, MYB,
NAXD, NBPF10, NCAPG, NEFM, NHERF1, NMT1, NOTCH2NLA, NR2F2, NSDHL, NUPR1, NUSAP1, OGA, OSR2, PABPC4, PAFAH1B1, PDZK1, PDZK1IP1, PER1, PER3, PFKM, PGD, PILRB, PIR, PMAIP1, PPL,
PPP1R1A, PPP1R7, PRC1, PRKCB, PSAT1, PSMD3, PTP4A3, QPRT, RACGAP1, RASGRP1, RHCG, RHOB, RIDA, RTN3, S100A14, S100A8, S100A9, SAXO6, SC5D, SCD, SCGB1D2, SDC3, SERPINB2, SERPING1, SHMT1,
SLC1A3, SLC25A1, SLC3A1, SLC3A2, SMC4, SPTAN1, SQLE, SRD5A1, SREBF2, SSBP2, STK26, STK38, SYBU, TACC3, TCERG1, TECR, TIMELESS, TMEM176A, TMEM176B, TMEM97, TNNT1, TOP2A, TPSAB1, TPSB2, TPX2,
TSC22D3, TUFT1, TUG1, TXNIP, UBAP2, UBR4, UPF2, UPF3B, USP9Y, VGLL3, VSIG4, VWF, WASF1, WWC1, YBX3, ZBTB16, ZC3H13
